Organism: Homo sapiens
Source: Enrichr library LINCS L1000 Chem Pert
Set type: genes differentially expressed after treatment with a drug or compound
Resource: https://clue.io/

Up-regulated or higher (69):
ABHD2, ADAMTS7, ALDH18A1, ALDH7A1, ALPG, AQP1, ARID1A, ARMH3, ARPP19, ATXN2L, AURKA, C11orf71, C1orf54, C2CD5, CA3, CACNG4, CACNG5, CAPN10, CCDC59, CCL25, CCR1, CDH3, CHD8, CLDN7, CLN8,
CYP2A7P1, CYP2W1, CYP51A1, DLEC1, DMWD, DR1, EHD2, EIF1AX, EPOR, ESR1, FAIM, FBXL12, FBXO24, FGA, FRS3, HACD3, HADH, HAVCR1, HERC6, HNF4G, HTR5A, IL6ST, KDR, LOXL3, LSM14A,
MOG, MSRA, NOS3, NPAS2, P2RY13, PHKB, PPP1CC, PRB1, PRCP, PSMB10, PTPRF, SHTN1, SLC27A3, SLC5A6, SMNDC1, TRIM13, UBQLN2, UTP14A, ZNF33B

Down-regulated or lower (64):
ADCK2, AGGF1, AICDA, AKR1C3, ANK1, AP1S2, API5, APPBP2, ARHGAP15, ARHGAP33, ASGR1, ATF6, ATG12, BAD, BCAM, CDC27, CDK6, CEND1, CLEC7A, CLINT1, COG4, COG7, CTBP2, CTDP1, CYTH2,
DCAF7, DPYD, DSP, ECPAS, EED, EGFR, EHD2, EIF2B3, EIF5A, ELK4, ENOPH1, EPS15, FAT1, FKBP14, FZD9, GATA3, HBB, HGSNAT, HTR3A, IL13RA1, KIAA0319L, KRAS, LYRM9, MAP4K5, NRAS,
NRG1, OLFML2B, P4HTM, PIK3R4, PNOC, PRLH, RAD9A, SACM1L, SGF29, SRC, STAT3, TUBB6, TWF2, ZSCAN32

Gene set: CPC010 A549 6H-BRD-K65955264-10.0
